# BRD-K49448285_Bisindolylmaleimide IV_A375_24.0_h_10.0_um

Organism: Homo sapiens
Source: Harmonizome dataset LINCS L1000 CMAP Signatures of Differentially Expressed Genes for Small Molecules
Set type: small molecule perturbation
Association: gene-small molecule associations by differential expression of gene following small molecule perturbation
Measurement: gene expression by L1000 assay

Increased expression (44):
- 1060P11.3
- ABCB1 (ATP binding cassette subfamily B member 1)
- ACAA2 (acetyl-CoA acyltransferase 2)
- ADGRL2 (adhesion G protein-coupled receptor L2)
- ARG2 (arginase 2)
- ASS1 (argininosuccinate synthase 1)
- CA12 (carbonic anhydrase 12)
- CEACAM7 (CEA cell adhesion molecule 7)
- COL3A1 (collagen type III alpha 1 chain)
- CRABP2 (cellular retinoic acid binding protein 2)
- CSNK1A1 (casein kinase 1 alpha 1)
- FRMD4B (FERM domain containing 4B)
- FRZB (frizzled related protein)
- FZD5 (frizzled class receptor 5)
- HLA-DQA1 (major histocompatibility complex, class II, DQ alpha 1)
- HMG20B (high mobility group 20B)
- IFITM1 (interferon induced transmembrane protein 1)
- IGFBP6 (insulin like growth factor binding protein 6)
- IGKV1-5 (immunoglobulin kappa variable 1-5)
- IVNS1ABP (influenza virus NS1A binding protein)
- KIZ (kizuna centrosomal protein)
- KRT14 (keratin 14)
- LGALS4 (galectin 4)
- LGR5 (leucine rich repeat containing G protein-coupled receptor 5)
- LYN (LYN proto-oncogene, Src family tyrosine kinase)
- LYZ (lysozyme)
- MAFF (MAF bZIP transcription factor F)
- NPTX2 (neuronal pentraxin 2)
- PCK2 (phosphoenolpyruvate carboxykinase 2, mitochondrial)
- PDGFD (platelet derived growth factor D)
- PKP2 (plakophilin 2)
- PTGS1 (prostaglandin-endoperoxide synthase 1)
- RCAN2 (regulator of calcineurin 2)
- RGCC (regulator of cell cycle)
- RGS5 (regulator of G protein signaling 5)
- RNASE4 (ribonuclease A family member 4)
- SCGB1D2 (secretoglobin family 1D member 2)
- SCGB2A1 (secretoglobin family 2A member 1)
- SLC1A4 (solute carrier family 1 member 4)
- SLC7A11 (solute carrier family 7 member 11)
- SPON2 (spondin 2)
- THSD7A (thrombospondin type 1 domain containing 7A)
- TIPARP (TCDD inducible poly(ADP-ribose) polymerase)
- TOX (thymocyte selection associated high mobility group box)

Decreased expression (34):
- ACOT9 (acyl-CoA thioesterase 9)
- ALDOC (aldolase, fructose-bisphosphate C)
- APOD (apolipoprotein D)
- ARL6IP5 (ARF like GTPase 6 interacting protein 5)
- ARPP19 (cAMP regulated phosphoprotein 19)
- BNIP3 (BCL2 interacting protein 3)
- BNIP3L (BCL2 interacting protein 3 like)
- CEACAM6 (CEA cell adhesion molecule 6)
- CSGALNACT1 (chondroitin sulfate N-acetylgalactosaminyltransferase 1)
- ENO1 (enolase 1)
- ETV1 (ETS variant transcription factor 1)
- FAM3C (FAM3 metabolism regulating signaling molecule C)
- FXYD3 (FXYD domain containing ion transport regulator 3)
- HAL (histidine ammonia-lyase)
- HSPA1A (heat shock protein family A (Hsp70) member 1A)
- IGFBP3 (insulin like growth factor binding protein 3)
- KDM3A (lysine demethylase 3A)
- KRT7 (keratin 7)
- LMO3 (LIM domain only 3)
- MAGEA3 (MAGE family member A3)
- MAGEA6 (MAGE family member A6)
- NRIP1 (nuclear receptor interacting protein 1)
- PLOD2 (procollagen-lysine,2-oxoglutarate 5-dioxygenase 2)
- RRAGD (Ras related GTP binding D)
- SORBS3 (sorbin and SH3 domain containing 3)
- SORL1 (sortilin related receptor 1)
- ST3GAL5 (ST3 beta-galactoside alpha-2,3-sialyltransferase 5)
- STX1A (syntaxin 1A)
- TGM2 (transglutaminase 2)
- TM4SF1 (transmembrane 4 L six family member 1)
- TNS3 (tensin 3)
- TOMM20 (translocase of outer mitochondrial membrane 20)
- VCAN (versican)
- ZBTB18 (zinc finger and BTB domain containing 18)
